BRD-K57282030_JW-7-24-1_MCF10A_24_h_3.33_um
Homo sapiens, Harmonizome dataset LINCS L1000 CMAP Signatures of Differentially Expressed Genes for Small Molecules

Set type: small molecule perturbation
Association: gene-small molecule associations by differential expression of gene following small molecule perturbation
Measurement: gene expression by L1000 assay

Increased expression (81):
TNIP1, AKAP12, CCNG2, IDS, APOD, EFNB2, RABAC1, SLC16A7, PLPP3, CHGB, AMIGO2, PECAM1, KYNU, C14orf132, AKR1B1, AOX1, NDRG1, LAT2, H2BC5, BASP1, LAMA3, GSE1, NT5E, AKR1C1, CSGALNACT1,
CD55, CAPG, TOP6BL, TFPI2, AHNAK, VNN1, FAXDC2, MTSS1, POLD4, MVP, DUSP4, PPL, 1060P11.3, SOS2, IGFBP6, MEF2C, TM4SF1, TFPI, IGFBP5, ITGB4, FUT1, NR3C1, ATP9A, EZR, RARRES1,
LDOC1, IGFBP3, STC1, RELN, H2BC12, ATP8A1, WNK1, COLEC12, TNNT1, FHL1, TGFBI, G0S2, AKR1C2, ZC2HC1A, LGALS3, VEGFC, DEPP1, PECR, KDM5B, ALDH2, ATP2B1, SNCA, GAS6, MAP4K4, SRPX,
PEG10, MUC1, SLC16A3, CD44, GPX3, H1-2

Decreased expression (54):
- MUC4 (mucin 4, cell surface associated)
- CDC20 (cell division cycle 20)
- PSAT1 (phosphoserine aminotransferase 1)
- NAT1 (N-acetyltransferase 1)
- ATG3 (autophagy related 3)
- GAL (galanin and GMAP prepropeptide)
- CCNC (cyclin C)
- CCNA2 (cyclin A2)
- PRKACB (protein kinase cAMP-activated catalytic subunit beta)
- SORD (sorbitol dehydrogenase)
- FGFR3 (fibroblast growth factor receptor 3)
- LEF1 (lymphoid enhancer binding factor 1)
- PBK (PDZ binding kinase)
- KIF20A (kinesin family member 20A)
- CENPN (centromere protein N)
- DDIT4 (DNA damage inducible transcript 4)
- MLEC (malectin)
- LBR (lamin B receptor)
- KIF14 (kinesin family member 14)
- HAT1 (histone acetyltransferase 1)
- GGCT (gamma-glutamylcyclotransferase)
- MYBL2 (MYB proto-oncogene like 2)
- PTGES3 (prostaglandin E synthase 3)
- PIK3R1 (phosphoinositide-3-kinase regulatory subunit 1)
- TPD52 (tumor protein D52)
- TPX2 (TPX2 microtubule nucleation factor)
- CCNB2 (cyclin B2)
- S100A2 (S100 calcium binding protein A2)
- UBE2C (ubiquitin conjugating enzyme E2 C)
- ANP32E (acidic nuclear phosphoprotein 32 family member E)
- MAD2L1 (mitotic arrest deficient 2 like 1)
- NEK2 (NIMA related kinase 2)
- GBP1 (guanylate binding protein 1)
- UBE2S (ubiquitin conjugating enzyme E2 S)
- MOCS2 (molybdenum cofactor synthesis 2)
- PARP2 (poly(ADP-ribose) polymerase 2)
- CYCS (cytochrome c, somatic)
- COL3A1 (collagen type III alpha 1 chain)
- CKS2 (CDC28 protein kinase regulatory subunit 2)
- RCHY1 (ring finger and CHY zinc finger domain containing 1)
- CENPA (centromere protein A)
- CACYBP (calcyclin binding protein)
- MRPS30 (mitochondrial ribosomal protein S30)
- BIRC5 (baculoviral IAP repeat containing 5)
- CXCL14 (C-X-C motif chemokine ligand 14)
- LSM5 (LSM5 homolog, U6 small nuclear RNA and mRNA degradation associated)
- RRM2 (ribonucleotide reductase regulatory subunit M2)
- BLMH (bleomycin hydrolase)
- QDPR (quinoid dihydropteridine reductase)
- AURKA (aurora kinase A)
- CXCL9 (C-X-C motif chemokine ligand 9)
- PLK1 (polo like kinase 1)
- CDCA3 (cell division cycle associated 3)
- DLGAP5 (DLG associated protein 5)
